# AB-86-XY72_0.01uM

Organism: Homo sapiens
Source: Harmonizome dataset NIBR DRUG-seq U2OS MoA Box Gene Expression Profiles
Set type: drug perturbation
Association: gene-drug perturbation associations by differential expression of gene following drug perturbation
Measurement: gene expression by RNA-seq

Dose=0.01uM (Novartis)

Increased expression (6):
PPDPF CDC20 DCXR APRT TRMT112 CST3

Decreased expression (7):
- RPL11 (ribosomal protein L11)
- NFKBIA (NFKB inhibitor alpha)
- MSL3 (MSL complex subunit 3)
- NXT1 (nuclear transport factor 2 like export factor 1)
- JPT1 (Jupiter microtubule associated homolog 1)
- VPS9D1 (VPS9 domain containing 1)
- TPT1 (tumor protein, translationally-controlled 1)
